CPC006 MCF7 24H-atorvastatin-10.0
Homo sapiens, Enrichr library LINCS L1000 Chem Pert

Set type: genes differentially expressed after treatment with a drug or compound
Resource: https://clue.io/

Up-regulated or higher (38):
- TRIM13 (tripartite motif containing 13)
- CAMK2B (calcium/calmodulin dependent protein kinase II beta)
- ITGAV (integrin subunit alpha V)
- PROS1 (protein S)
- FBXW10B (F-box and WD repeat domain containing 10B)
- DUSP22 (dual specificity phosphatase 22)
- PNP (purine nucleoside phosphorylase)
- GNAI3 (G protein subunit alpha i3)
- DNTTIP2 (deoxynucleotidyltransferase terminal interacting protein 2)
- COPZ2 (coat protein complex I subunit zeta 2)
- WSB2 (WD repeat and SOCS box containing 2)
- AKR1C2 (aldo-keto reductase family 1 member C2)
- DSG2 (desmoglein 2)
- CALM1 (calmodulin 1)
- CEP104 (centrosomal protein 104)
- WNT7A (Wnt family member 7A)
- ATF4 (activating transcription factor 4)
- CARMIL1 (capping protein regulator and myosin 1 linker 1)
- EIF4B (eukaryotic translation initiation factor 4B)
- GPRASP3 (G protein-coupled receptor associated sorting protein family member 3)
- COL19A1 (collagen type XIX alpha 1 chain)
- TAF1A (TATA-box binding protein associated factor, RNA polymerase I subunit A)
- NAXD (NAD(P)HX dehydratase)
- ADH5 (alcohol dehydrogenase 5 (class III), chi polypeptide)
- GHR (growth hormone receptor)
- DBP (D-box binding PAR bZIP transcription factor)
- DNMT3L (DNA methyltransferase 3 like)
- NPY (neuropeptide Y)
- DLEC1 (DLEC1 cilia and flagella associated protein)
- CLN5 (CLN5 lysosomal BMP synthase)
- OGFOD1 (2-oxoglutarate and iron dependent oxygenase domain containing 1)
- SPDEF (SAM pointed domain containing ETS transcription factor)
- ALDH4A1 (aldehyde dehydrogenase 4 family member A1)
- RAD50 (RAD50 double strand break repair protein)
- ACOX3 (acyl-CoA oxidase 3, pristanoyl)
- CBFA2T2 (CBFA2/RUNX1 partner transcriptional co-repressor 2)
- KBTBD11 (kelch repeat and BTB domain containing 11)
- TM4SF1 (transmembrane 4 L six family member 1)

Down-regulated or lower (6):
ADAMTS7 GABRQ NOSIP COMT KCNJ12 EIF4EBP1
